# Hoxblinc Aberrantly Potent Leukemogenesis GSE115096 1

Organism: Mus musculus
Source: Enrichr library RNAseq Automatic GEO Signatures Mouse
Set type: genes differentially expressed between conditions of a GEO RNA-seq study

Up-regulated or higher (250):
Slco3a1 Ftl1-ps1 Gm10052 Gm10359 Ccdc150 Ccn1 Mafg Ncf2 Ccdc159 Lrrc32 Gm13288 Vasp Grcc10 Tapbp Ksr1 Galnt2 Fbxw19 Gm9923 Sp140l1 Myo7a Acap2 Rap1b Gm13736 Notch3 Gm14048
Tubb6 Ngp Brdt Lgals8 Rps7-ps3 Pfdn5 Rhob Ppp1r18 E030018B13Rik Fmnl3 Ceacam2 Rps19-ps6 Rps18-ps6 Rel Casp4 Oas1g Ugt1a5 Plekho1 Cx3cl1 Tap1 Ttyh3 Trib1 Tchh Klf6 Mapkapk2
Gm12671 Mapk6 Hdac5 Vim Cst3 Map10 Strc Cysltr2 Hs3st3b1 H2bc4 Mxd4 Gm16464 Gm5617 RP23-179K7.3 H4c8 Gm20683 Clec4e Hspa13 Fndc3a Dock9 Megf8 Nanp Atp10a Hcls1 Smarca1
Gm7899 Atoh8 Rpl3-ps1 Sugct Gnmt Map3k3 Arid5a Fmn2 Lrp5 1810010H24Rik Cdc42ep5 Klrg2 Agbl4 Cog4 Hoxb7 Reep2 Klf4 Trafd1 Rapgef2 Ifi27 Itgal H4c17 Atp8b2 Slc6a16 Ceacam16
Irak4 Col23a1 Mctp1 Glt8d2 Madd Dgkz Plcg2 Tceal5 Gm9970 AU040320 Gaa Wdtc1 Sp110 Adcy5 Cep68 AC125149.3 Rasgrp3 Ang Nxph1 Rpl34-ps1 Egln3 Dmc1 Gm12527 Trim30a Tcn2
5730596B20Rik Plagl1 Mbd6 H3c2 Dusp6 Tmprss7 Csf3r Hoxb2 Dlgap4 Spef2 Slc6a3 Gm6344 Gm10273 Ramp1 Ubald2 F2r Acap1 Apol7e Gm12854 Ankrd53 Capza1-ps1 Pcdhb5 Fam131a Dusp22 H2-K1
Gm4735 Gm7902 Fjx1 Csf2rb Erp27 Gm26571 Vcp-rs Gm6969 Lrrc18 Klf2 Tpbgl Rex2 Gm9726 Gm5976 Grin3a Gm13608 Sptbn4 Rpl10a-ps1 Pcdhgb2 Dnai7 Zfp879 Fam43a Gm29609 Itm2b Adam15
Uchl1 Hoxb5 Nr4a3 Arrdc3 Gm3512 Itprid2 Rnaset2b Ubc Gtpbp2 Tmem163 Lama4 Serpina3b Rpl29 Arhgef3 Esr1 Fam117a Foxp1 Slc44a2 Vill Gm12693 Atf4 Fes Adra2a Gm12896 Bmp2
Arhgap4 Rps27a-ps1 Gm14494 Dtx3l Tshr Tmem38a Klf13 Robo3 B3gnt2 Rps15 Sell Nlrp3 Gm4294 Pfn2 Hs3st1 Kctd12 Rps16-ps2 H1f2 Utrn Golgb1 Tapbpl Tmem51 Elavl4 Selp Gm20661
Man2b1 Anks1 Tro Ephb4 Frs3 Tcp11l2 Fzd1 Adgrf1 Nynrin Gm614 Lrrc4 Etv1 Dnaaf4 Tsc22d3 Cd93 Aebp1 Sidt2 Npas1 Sh2d3c Maneal Itga2b Gm10182 Dtnbp1 Tap2 Gm13597

Down-regulated or lower (250):
4930503L19Rik, Abcb7, Abcc5, Abce1, Acadl, Acss2, Adamts3, Adgrl1, ADSS, Agtpbp1, Aldh1a1, Apoe, Aqp1, Armc1, Armc8, Arpc5, Asph, Atl3, Atp1b3, Atp5mc3, B3galnt2, B3glct, BC055324, Brix1, Btaf1,
C1qtnf12, Ca1, Ca13, Ca2, Cacybp, Casp3, Cbfb, Cbx5, Ccdc18, Ccne2, Cct4, Cd24a, Cd82, Cdc23, Cdc42bpa, Cdc6, Cdc7, Cdk4, Cept1, Ces2g, Chchd10, Chd9, Cip2a, Clcc1, Clcn3,
Cmah, Cnot6, Cnot9, Cox20, Cpsf2, Cracd, Crebzf, Cstf3, Cul5, Cwc22, Daam1, Dars1, Ddias, Ddx3y, Dhcr24, Dhcr7, Dhfr, Dnaja3, Dnm1l, Dpp4, Dut, Eif2s3y, Eif5, Eps15, Eri1,
Exosc9, Fads2, Fdps, Fech, Fgd6, Fh1, Fnip2, Gars1, Gart, Gfm1, Gm13394, Gm13841, Gm29013, Gm5641, Gm6838, Gm7336, Gm8210, Gm9845, Gnl3, Golm1, Gspt1, Gtf2h1, Gtf2h3, H2az1, Hmgb3,
Hnrnpab, Hnrnpk, Hook1, Hsdl2, Hspa9, Ifrd2, Igf2r, Il31ra, Ints10, Isg20l2, Itgb1, Kcnn4, Kdm5d, Klf3, Klhl12, Kpna2, Kpna4, Ldlrad1, Mapk9, Mcm2, Med14, Minpp1, Mis12, Mis18a, Morf4l2,
Mrps31, Mrps35, Mst1r, mt-Atp8, mt-Co1, mt-Co2, mt-Co3, mt-Cytb, mt-Nd1, mt-Nd4, Mtch2, Mtf2, Mthfd1l, Mtpn, Mtrnr2l7, Naa50, Naalad2, Nae1, Ndfip1, Drg1, Ndufaf4, Nedd4, Nemp1, Net1, Nfe2l2,
Nmd3, Noc3l, Nol8, Nop14, Nopchap1, Npepl1, Nt5c2, Nxf7, Odc1, Opa1, Pdss1, Pgm2l1, Pgrmc1, Pip4k2c, Pkhd1l1, Pklr, Plcl2, Plxnc1, Polr1f, Polr2l, Ppp3cb, Ppp4r3a, Prdx1, Prps1l3, Psma1,
Psmd5, Ptk2, Pwp2, Rab11fip1, Rabggtb, Rap1a, Rars1, Reps2, Rmi1, Rngtt, RP24-560O24.2, Rprd1a, Rrs1, Sacm1l, Sacs, Samm50, Scarb2, Septin2, Sgpp1, Skic8, Slc12a4, Slc16a1, Slc25a21, Slc25a38, Slc25a51,
Slc26a1, Slc29a1, Slc35g1, Slc38a1, Slc38a5, Slc39a11, Slc40a1, Slc45a3, Slc71a2, Smap1, Smim13, Snrpa1, Snu13, Socs4, Sowaha, Sppl2b, Ssx2ip, Sucla2, Suz12, Syncrip, Tab3, Tbce, Tfrc, Tmem123, Tmem167,
Tnk2, Tomm40, Tomm70a, Trim37, Trnt1, Tsn, Ube2n, Ublcp1, Usp15, Usp46, Utp20, Vcp, Vdac2, Vdac3, Vkorc1l1, Vrk1, Wdr82, Xpo4, Xrcc6, Zbed6, Zfp280d, Zfp317, Zfp638, Zfp949, Zfp991

Study: GSE115096
